Organism: Homo sapiens
Source: CM4AI KOLF21J CRISPRi Gene Perturbation Atlas, Harmonizome

Up-regulated genes (222):
ADGRA1, PBOV1, GDF9, CD244, NPR3, PRRC2A, GALR2, CES4A, ARGFX, SERPINA11, FBXO47, SPINK13, TEX13C, PRR29, CDK18, WDR82, RGPD8, DHRS9, FMO2, SFTA2, AVPR1B, HAVCR1, UCN, KIAA1217, TMEM156,
NAT16, SIGLEC11, IL10RA, C7orf33, EIF3J, CHRNB3, BTBD16, COX8C, TNKS, MNX1, IFIT2, ROPN1L, RD3, PON1, DSG3, TIAL1, DCT, AGAP2, FGF21, RGPD3, PRDM13, SLX1A, ATP6V0D2, GCC1, MFGE8,
OR52K1, CCNB3, SERPINB4, TNS4, EXD1, PEBP4, NPBWR1, LRSAM1, CD6, TUBA3D, ZNF492, TCAP, SHOX, IL36R, EOMES, CDH19, CFAP92, PHF19, IP6K1, BRDT, SLC22A8, EIF2S3B, NPAS4, CSN1S1, CD300LG,
SNTN, ANXA1, PADI4, CDK11A, LENG8, CELSR3, PCDHGA2, SPAG11A, CHRNA6, RHOXF2, COPZ2, GON7, LAPTM5, PDYN, LRRC3C, GMNC, TRIM74, ADCY4, H1-8, RGS4, CD79A, ADRA1B, ABCF1, ROPN1, TPPP,
SLC6A7, FLNC, ITGB2, CNTNAP1, TMEM59L, GPR149, SSTR1, TMC8, SLC4A1, ASCL3, PNMA5, LYLDT1, ASB12, PCBD2, FGF18, MORC1, ADGRF4, CCDC87, ANKS4B, NFS1, NXPE1, GRIN1, DPPA5, COX7A1, EPHA10,
MROH2B, TMC2, RFPL1, CHST5, HIC1, PKDREJ, CAMKK2, ZSWIM3, PRG2, PWWP2B, FAM186B, ABCD2, ARHGAP40, KRT83, ITPR3, DCAF5, SERPINB12, ARL13A, ADAM20, DDAH2, EGR2, GPR55, NSMAF, KCNU1, RASA4,
NACC1, GLUD2, ENDOU, CYSLTR1, RNF113B, KCNE2, CA7, SPATA18, PCDHB6, ALDH3A1, C15orf62, ROGDI, SP9, DEPP1, AGXT2, ADAM2, GNG5B, DENND6B, HAVCR2, SLC6A19, ZNF705D, MLNR, C1orf232, CA8, CCN5,
RAB23, OXGR1, CYP3A4, CYP2C19, CCDC73, C1QTNF8, OR1M1, SUB1, XBP1, TRPV6, GPR85, WNT16, DMBX1, ABHD15, CFI, PCDHB3, ARRDC5, PITX3, LRRC24, STAM2, ZNF628, ZKSCAN1, TPPP3, IRAG2, HES3,
HOXB2, KLHL41, WEE2, IL21R, CYP4F22, MUC17, UMPS, OR10A4, SPINK14, CD19, CIB4, CYP3A5, DQX1, ABCA9, CCDC122, FAM90A26, HBE1, PCDHGB1, ZAR1, BLNK, STXBP5L, OR1C1

Silenced gene: UBR3
